Gene set: CPC010 PC3 24H-BRD-K99633092-10.0
Species: Homo sapiens
Database: Enrichr library LINCS L1000 Chem Pert
Set type: genes differentially expressed after treatment with a drug or compound
Resource: https://clue.io/

Up-regulated or higher (61):
AP2S1, REEP4, SPN, RREB1, IL21R, ERC2, NPEPL1, PODXL, ATP5MJ, APMAP, NR4A2, CILP, NOP14-AS1, CDKN2D, IER3, IL16, PLXDC1, TCP10L3, IDS, SLC29A1, PTPRF, CCDC59, EPHX2, WSB1, PLS3,
PLSCR2, C11orf71, CEP72, NPTN, BTD, MTMR7, PKLR, HLA-DRA, RNF167, H4C4, PLP1, JPT2, ARHGAP19, P4HTM, SRPK3, HSP90B1, NPHP4, PHGDH, ATP1A1, NABP1, AASS, POLR3F, ADAM11, TMEM97, PRCP,
OLFML2B, AQP1, CAST, RFX1, C5, MELK, SLC27A3, TMEM230, SMC1A, IFNA2, CNPPD1

Down-regulated or lower (19):
- DYNC2LI1 (dynein cytoplasmic 2 light intermediate chain 1)
- ARHGAP33 (Rho GTPase activating protein 33)
- NUP133 (nucleoporin 133)
- HBB (hemoglobin subunit beta)
- ZNF451 (zinc finger protein 451)
- CCP110 (centriolar coiled-coil protein 110)
- ALDH9A1 (aldehyde dehydrogenase 9 family member A1)
- CLEC7A (C-type lectin domain containing 7A)
- ADSL (adenylosuccinate lyase)
- CEND1 (cell cycle exit and neuronal differentiation 1)
- ALDOA (aldolase, fructose-bisphosphate A)
- EIF5A (eukaryotic translation initiation factor 5A)
- CRYZ (crystallin zeta)
- MAPKBP1 (mitogen-activated protein kinase binding protein 1)
- CLEC1B (C-type lectin domain family 1 member B)
- CEACAM5 (CEA cell adhesion molecule 5)
- PDE4DIP (phosphodiesterase 4D interacting protein)
- ATF4 (activating transcription factor 4)
- DAXX (death domain associated protein)
